Set: GSE152441,GSE152442 6 V 2 FOLIC ACID HUMAN
Species: Homo sapiens
Database: Enrichr library RummaGEO DrugPerturbations 2025
Study: GSE152441, GSE152442
Set type: genes differentially expressed after treatment with a drug or compound
Resource: https://rummageo.com/

Up-regulated or higher (1290):
AAGAB, AAK1, ABCA7, ABHD17B, ABHD17C, ABHD2, ABHD3, ABHD4, ABHD8, ABI1, ABTB2, ABTB3, ACAD10, ACADS, ACBD3, ACOX1, ACTR1A, ACVR1, ACVR2A, ACYP2, ADAT1, ADCK5, ADD1, ADD3, ADGRA3,
ADGRB2, ADGRE2, ADRB1, AFF1, AFF4, AGFG1, AGFG2, AHCYL2, AHNAK, AHR, AKAP17A, AKNA, AKTIP, ALDH6A1, ALDH9A1, ALS2, AMPH, ANAPC16, ANGPTL4, ANKRD13D, ANKRD50, ANO6, ANO8, ANTXR2, ANXA2R,
ANXA5, ANXA6, AP1G2, AP1S2, AP4E1, AP5B1, APAF1, APMAP, APOA2, APOLD1, ARCN1, ARFGAP3, ARHGAP1, ARHGAP18, ARHGAP26, ARHGEF11, ARHGEF12, ARHGEF2, ARHGEF26, ARHGEF3, ARHGEF7, ARID3A, ARID3B, ARID4B, ARID5B,
ARIH1, ARK2N, ARL13B, ARL6IP1, ARL6IP5, ARRDC3, ARSA, ARSD, ASAP3, ASF1B, ASMTL, ASPH, ATAD2, ATF3, ATF7IP, ATG12, ATG16L2, ATOSA, ATP10D, ATP1B1, ATP6V1B2, ATP6V1D, ATP6V1E1, ATP6V1H, ATXN1,
B2M, B3GLCT, B3GNT2, BAG6, BAHCC1, BAIAP2, BAZ2B, BBIP1, BBLN, BBOX1, BCDIN3D, BCL11B, BCL3, BCL6, BCLAF3, BCOR, BCORL1, BICDL1, BIK, BIN2, BMF, BMP2K, BMPR2, BNIP3L, BRD2,
BRICD5, BRPF3, BTG1, C18orf32, C1orf226, C1orf52, C1QL1, C21orf91, C2CD4D, C2orf42, C2orf68, C3orf80, C5, C5AR1, C5orf34, C6orf47, C6orf89, CA5B, CAB39L, CACFD1, CADPS, CALCOCO2, CALM1, CAP1, CAPN5,
CAPRIN2, CARD19, CARD8, CARMIL1, CASP3, CASP9, CASTOR2, CATSPERG, CBFB, CBX4, CBX5, CC2D1B, CCDC126, CCDC159, CCDC186, CCDC187, CCDC69, CCDC71L, CCDC85C, CCDC97, CCNA1, CCNB1, CCND3, CCNDBP1, CCNL1,
CCNYL1, CCRL2, CD164, CD69, CD82, CD86, CDC42SE1, CDC42SE2, CDCA2, CDK17, CDK19, CDKN2B, CDKN2C, CDKN2D, CDPF1, CDR2, CDYL2, CELF2, CEMIP2, CENPI, CENPN, CEP128, CEP131, CEP19, CEP85L,
CEP97, CFAP70, CGGBP1, CHCHD7, CHMP1B, CHMP7, CHN1, CHORDC1, CHST1, CHST11, CHST2, CHSY1, CHTF8, CIC, CIRBP, CITED2, CLCC1, CLDND1, CLEC2A, CLEC2D, CLIP1, CLIP2, CLIP3, CLK4, CLN5,
CLSPN, CLTC, CLTRN, CLU, CMTM6, CNEP1R1, CNIH2, CNNM4, CNOT8, COLEC11, COLEC12, COLQ, COMMD3, COMMD3-BMI1, COMMD6, COPA, COPZ1, COQ10B, CPEB2, CPEB4, CPNE3, CPOX, CPQ, CR1, CRB1,
CREB1, CREB3L4, CREBRF, CRIPT, CRISPLD2, CRLF3, CRY1, CRYBA1, CSNK1G1, CSRNP1, CSRNP2, CTC1, CTDSP2, CTNNA1, CTSK, CTTNBP2NL, CXADR, CXCL10, CYLD, CYP1A2, CYP20A1, CYP3A5, CYRIA, CYSTM1, CYTH1,
CYTH2, DAAM1, DAB2, DAB2IP, DACT3, DCAF5, DCBLD1, DCUN1D3, DCXR, DDA1, DDAH2, DDX17, DENND10, DENND6B, DGKE, DHDDS, DHRS12, DHX34, DIAPH1, DISP3, DLGAP4, DLK1, DLL1, DLX2, DMPK,
DMTF1, DMWD, DMXL2, DNAAF9, DNAJB1, DNAJB2, DNAJB9, DNAJC1, DNAJC3, DNAJC6, DNM3, DNMBP, DNMT3B, DOCK10, DOCK4, DOCK8, DOCK9, DPF3, DPY19L1, DTWD2, DUSP18, DUSP6, DYNLT2B, DYNLT3, DYRK1A,
EBF1, ECE1, ECM1, EDEM1, EFNA4, EFNB2, EFR3A, EFR3B, EGFL7, EGR1, EIF5A2, ELF4, ELMO2, ELOF1, EMC10, EMP1, ENC1, ENDOV, ENTPD4, ENTPD5, EPAS1, EPHB3, EPHX1, EPS8, ERLIN2,
ERMAP, ERP27, ESYT1, ETV5, EVI2B, EVI5, EVI5L, EXOC3L1, EXOC6, EXT1, EXT2, EZR, F11R, F8A1, FAM111A, FAM120AOS, FAM120B, FAM13A, FAM13B, FAM161B, FAM20C, FAM221B, FAM222A, FAM234A, FAM91A1,
FARP2, FBXL3, FBXO11, FBXO3, FBXO38, FBXO48, FBXW2, FCER1G, FCHSD1, FFAR2, FGD3, FGD6, FGFR3, FHIP2A, FILIP1L, FMNL1, FN3KRP, FNBP1, FNBP1L, FNIP2, FOCAD, FOS, FOSL2, FOXC1, FPR1,
FRMD6, FRMD8, FRYL, FTH1, FTL, FUCA1, FUT7, FXR2, FYN, FZD1, FZD7, GABARAPL1, GABARAPL2, GAD1, GAK, GAL3ST4, GALNT10, GARRE1, GATA6, GATAD2B, GCC1, GCH1, GCLC, GDF11, GDPD5,
GFPT1, GIPR, GKAP1, GLCCI1, GLE1, GLI3, GLIPR2, GNG2, GOLGA2, GOLGA8K, GOLM2, GOLPH3, GON4L, GORAB, GPATCH2L, GPATCH8, GPCPD1, GPR137C, GPR157, GPRASP2, GPRIN1, GPRIN3, GRHL1, GRIP2, GRIPAP1,
GRK5, GSK3B, GSKIP, GSN, GSTM2, GTF2A1, GTF2B, GTSE1, GYG1, H1-0, H1-10, H1-5, H2AC11, H2AC6, H2AZ2, H2BC11, H2BC12, H2BC21, H2BC5, H3-3B, H3C7, H6PD, HACD2, HAPSTR1, HAUS8,
HBEGF, HCFC2, HCLS1, HCN1, HECTD4, HELZ2, HEXIM1, HGSNAT, HIF1A, HIF1AN, HIPK1, HIPK2, HIVEP3, HLA-E, HLX, HMGB2, HMGN2, HMGXB4, HMOX1, HOOK3, HOXA1, HOXA10, HOXA11, HOXA5, HOXA9,
HP1BP3, HPS3, HYCC1, IBA57, ICAM5, ID2, IDH1, IER2, IER3, IER5, IFFO2, IFI16, IFI35, IFI6, IFIT1, IFIT2, IFIT3, IFNAR2, IFT80, IFT88, IL10RB, IL17RA, IL1B, IL2RG, IL3RA,
IMPA1, INO80C, INPP4B, INPP5B, INPP5D, INPP5K, INSIG1, INSIG2, IQGAP1, IQSEC2, IRAK4, IRF1, IRF7, IRF9, IRGM, IRS1, IRX3, IST1, ITGA5, ITGA6, ITGAX, ITM2B, ITPR2, ITSN1, ITSN2,
IZUMO4, JAG2, JAK1, JAK3, JARID2, JPT1, JRKL, JUN, JUND, JUP, KBTBD3, KCND1, KCTD21, KCTD5, KDM1B, KDM5A, KDM5B, KDM7A, KIAA0513, KIAA1191, KIAA1958, KIDINS220, KIF13B, KIF3A, KIF3C,
KIF4A, KIF5B, KIFBP, KIN, KLC1, KLF10, KLF13, KLF2, KLF6, KLHDC1, KLHL2, KLHL20, KLHL24, KLHL27, KLKB1, KMT2C, KMT5A, KPNA2, KRABD5, KRCC1, KREMEN1, KSR1, LANCL3, LASP1, LASP1NB,
LCMT2, LCOR, LCP2, LENG1, LEPROT, LETM2, LFNG, LGALS3, LHX6, LILRA5, LILRA6, LIX1, LMBRD2, LMNA, LMO7, LMTK2, LNPEP, LNX2, LONP1, LPIN1, LPIN2, LRCH1, LRCH3, LRP10, LRRC25,
LRRC51, LRRC8C, LRRFIP1, LSM8, LUZP1, LY6G5C, LY96, LYN, LYRM9, MACF1, MADD, MAGEF1, MAGEH1, MAML2, MANBA, MANF, MAP1LC3B, MAP2K1, MAP3K3, MAP3K5, MAP3K8, MAP3K9, MAP4K4, MAP7, MAPK8IP2,
MAPRE1, MARCHF2, MARCHF6, MARCKSL1, MARF1, MARK2, MBD6, MBNL1, MCF2L, MCL1, MCM3AP, MCRIP1, MCTP2, MCUB, MDGA1, MED14, MED17, MEF2A, MEF2C, MEFV, MEIS1, MEIS3, METAP1, METTL23, METTL25,
METTL25B, MEX3B, MFSD6, MICAL1, MICAL3, MIDEAS, MIDN, MKI67, MKNK1, MKNK2, MLLT3, MMP15, MMP24OS, MOB3A, MOB3B, MOGAT1, MORC3, MORN5, MOSPD1, MOV10, MPO, MPP3, MPPED2, MPRIP, MT2A,
MTM1, MTMR12, MTMR9, MUC3B, MVP, MXD1, MXD3, MXD4, MYBL1, MYH9, MYL12A, MYL12B, MYLIP, MYO1E, MYO1F, MYO5A, MYOF, MYRFL, MYT1, NAB2, NABP1, NAGK, NATD1, NBPF1, NBPF12,
NBPF15, NBPF20, NBR1, NCALD, NCAM1, NCEH1, NCF1, NCKAP1L, NCOA1, NCOA2, NCOA3, NCOA7, NDFIP2, NDRG1, NDST2, NECAP2, NEK7, NEK9, NEURL1B, NFIL3, NFKBID, NFKBIZ, NGFR, NHERF1, NIBAN1,
NKIRAS2, NKX3-1, NLRP1, NMT2, NOD2, NONO, NOTCH4, NPB, NPHP3, NPPC, NQO1, NUDT14, NUDT7, NUMA1, NXF1, NXN, OAS1, OASL, OAZ2, OCEL1, ODF2, OGA, OLFML2A, OPTN, OR4E2,
ORAI3, OS9, OSBP, OSBPL11, OSBPL2, OSTM1, OTUD7B, P4HB, PABIR3, PABPC1L, PAG1, PALS1, PANX1, PAPLN, PARVG, PBLD, PBRM1, PBX3, PBXIP1, PCNT, PCNX2, PCTP, PCYOX1, PCYT1A, PDE1B,
PDE4DIP, PDE6D, PDLIM5, PDPK1, PDZD11, PDZD2, PEX39, PGM3, PHACTR4, PHF1, PHF20L1, PHKA1, PHLDA1, PHLDA2, PICALM, PIF1, PIGU, PIGX, PIK3R3, PIMREG, PIP4K2A, PIP5KL1, PITPNA, PJA2, PLCD3,
PLCL1, PLD3, PLEK, PLEKHG2, PLEKHO2, PLPP6, PLS1, PLXNA2, PLXNA3, PLXNC1, PMP22, PNKP, PNMA1, PNPLA2, PNPLA8, POC5, PODNL1, POLD4, POLK, POLN, POLR3GL, PPARD, PPFIA1, PPFIBP1, PPM1A,
PPM1B, PPM1J, PPM1L, PPP1CA, PPP1R10, PPP1R12C, PPP1R13B, PPP1R15A, PPP1R18, PPP2R5B, PPP2R5C, PPP3CB, PPP3R1, PPP6R3, PRDX1, PRKAR1A, PRKAR2B, PRKCA, PRKCB, PRKD2, PRRT3, PSEN1, PSMB9, PTCH1, PTCHD4,
PTEN, PTGS2, PTK6, PTMS, PTPN1, PTPRC, PTPRE, PTPRJ, PTPRN2, PTTG1IP, PTX3, PXDN, PYROXD1, QSOX1, RAB11FIP1, RAB21, RAB27A, RAB2B, RAB37, RAB3C, RAB3IP, RAB4B, RABEP2, RABGAP1, RABGAP1L,
RABIF, RACGAP1, RAD54L2, RALB, RALGAPA2, RALGPS1, RAMAC, RANBP9, RAP1B, RAP1GAP2, RAPGEF2, RASGEF1B, RASSF8, RC3H2, RCOR1, REC8, RECK, RECQL, REEP5, RELCH, RELL1, REPS2, RETREG3, RFX4, RGS12,
RGS17, RGS2, RHBDD2, RHBDL1, RHOC, RHOU, RHPN2, RIC1, RIOK3, RIPK1, RIPK3, RIPOR2, RMC1, RNASEH2A, RND1, RNF11, RNF146, RNF170, RNF216, RNF4, RNFT1, ROCK2, ROPN1L, RORA, RPS6KA2,
RRAGA, RRAGC, RRAS, RRM2, RSAD2, RSPH3, RSRP1, RTF2, RYBP, S100A10, S100A13, S100A4, SAMTOR, SANBR, SAP30, SARAF, SASH1, SAT2, SCAMP2, SCARF1, SCML1, SCPEP1, SCYL3, SDSL, SEC22B,
SEC31A, SECISBP2L, SEL1L3, SEMA4D, SEMA6C, SEPTIN10, SERAC1, SERINC1, SERINC3, SERPINE1, SERPINI1, SERTAD1, SERTAD2, SESN1, SESN2, SESN3, SETX, SGK1, SGTB, SH2B3, SH3BGRL3, SH3BP5, SH3KBP1, SH3PXD2A, SH3TC1,
SHCBP1, SHMT1, SIAE, SIPA1L2, SKA1, SLAMF1, SLC12A2, SLC12A6, SLC15A2, SLC25A16, SLC25A30, SLC26A4, SLC2A3, SLC30A4, SLC35F5, SLC37A1, SLC37A3, SLC38A1, SLC38A10, SLC38A3, SLC44A1, SLC44A2, SLC4A8, SLC66A3, SLC67A1,
SLC6A6, SLC6A8, SLC9D1, SLCO4C1, SLFN13, SLFN5, SLTM, SLX4, SMAD3, SMIM14, SMIM29, SMIM3, SMTN, SNTA1, SNTB2, SNX1, SORBS1, SOX4, SP140L, SP4, SP8, SPAG5, SPAG6, SPAG9, SPATA2L,
SPATS1, SPG11, SPINK1, SPPL2A, SPRED1, SPRED3, SPRY2, SPRY4, SPSB1, SPSB2, SPTAN1, SQSTM1, SRD5A1, SRGAP1, SRGAP2, SRGAP2B, SRGAP2C, SRR, SSBP2, SSBP3, SSH3, ST3GAL1, ST3GAL2, ST8SIA4, STAC3,
STAM2, STAMBP, STAT2, STAT3, STIM2, STING1, STK10, STK11IP, STK17B, STK24, STK38L, STK4, STRIP2, STX11, STX12, STX16, STX3, STX6, STX7, STXBP5, SUFU, SUN1, SUN2, SURF1, SUSD1,
SUSD6, SVIL, SWSAP1, SYAP1, SYCE3, SYK, SYNGAP1, SYNJ1, SYT12, SYTL2, TAB2, TACC1, TAF13, TAF1B, TAGLN, TANC1, TANK, TAX1BP3, TBC1D8, TCF7, TCHH, TCN1, TDRD7, TENT5C, TEP1,
TES, TESK2, TGFBR2, TGIF1, THAP6, THEMIS2, TIGAR, TIGD3, TIMELESS, TIMP2, TINF2, TKFC, TMEM154, TMEM179B, TMEM184A, TMEM191C, TMEM41B, TMEM50A, TMEM50B, TMEM91, TMF1, TMOD1, TMOD2, TMOD3, TMSB10,
TMSB4X, TMT1A, TMTC2, TMX4, TNF, TNFRSF10D, TNFRSF11A, TNFSF10, TNKS2, TNRC6B, TOM1L2, TOR1AIP2, TOR1B, TOX4, TP53INP1, TP53INP2, TPM1, TPM3, TPM4, TPMT, TPST1, TPT1, TRAFD1, TRAK2, TRAPPC10,
TRAPPC11, TRAPPC14, TRIB1, TRIM23, TRIM26, TRIM36, TRIM5, TRIM62, TRIM66, TRIM69, TRIP4, TSC22D2, TSC22D3, TSPAN31, TSPAN5, TSPOAP1, TSPYL1, TTLL9, TTPAL, TUFT1, TULP3, TUT7, TWSG1, TXNIP, TYW1B,
UBE2D4, UBE2F, UBLCP1, UBR2, UBTD2, UNC119, USB1, USP25, USP32, USP53, USP9X, UTRN, VAMP1, VAMP2, VANGL1, VCF1, VEGFB, VGF, VHL, VIM, VIPAS39, VMAC, VMP1, VRK3, VSIG2,
WBP1L, WBP2, WDFY3, WDR11, WDR26, WDR44, WDR47, WDR7, WDR97, WIPF2, WIPI1, WNK1, WSB1, WSB2, WWC3, XKR7, XPR1, YIPF1, YIPF3, YJU2B, YPEL1, YPEL2, YPEL3, YPEL5, YWHAZ,
ZBED8L, ZBTB43, ZC3H10, ZC3H13, ZCCHC2, ZCCHC24, ZDBF2, ZDHHC13, ZDHHC17, ZER1, ZFAND3, ZFP36, ZFTA, ZFYVE1, ZFYVE16, ZKSCAN2, ZKSCAN3, ZKSCAN5, ZMAT3, ZNF124, ZNF217, ZNF333, ZNF362, ZNF397, ZNF446,
ZNF469, ZNF557, ZNF699, ZNF708, ZNF713, ZNF75A, ZNF75D, ZNF791, ZNF837, ZNF843, ZSCAN12, ZSCAN16, ZSWIM4, ZSWIM6, ZSWIM8

Down-regulated or lower (170):
TRIB3, KCNE3, MYC, NLRP7, GAR1, YARS1, MX2, ANKRD13B, ANGEL1, TTLL12, PRSS12, PFAS, TFAP4, SLC1A3, EIF3B, CCT7, POLR1B, CTU2, HPS4, NHP2, NOP16, RCL1, PDCD11, HAL, ZNF692,
CTSG, ZNF438, CDK4, RASGRP2, WDR46, SLC27A2, PIK3IP1, KAZN, RAB7B, SEMA3G, TSPAN18, GJB2, PADI2, GPATCH4, DHODH, HYAL3, NUDC, MRTO4, MANEAL, P2RX5, DPAGT1, IFRD2, ZBED3, VIT, CASP1,
AARSD1, RPL29, MRPS27, DKC1, CLEC10A, PRMT3, SF3A3, CCND2, MARCO, C1QBP, DFFB, UNC5C, MTA1, TRIP13, ANKLE1, P2RY2, HAUS7, PDSS1, LSP1, FCGR1A, ASB13, ENO1, FBXO41, RNF214, CCDC136,
NOL6, SLC3A2, NUP93, FERMT1, CTPS1, SORD, MLC1, IL18RAP, ERI3, AQP9, SLC7A1, NKG7, WDR12, TBXA2R, FCER2, ADAT2, AK8, POU6F1, EARS2, SLC22A5, TSR1, PABPC1, GEMIN4, CCN3, GRAMD1B,
ST6GAL1, NAT10, TNS1, DHX33, XPO5, RCN1, BEND3, MARS2, SEPTIN3, DNAJA3, UBL4A, MTHFD1, TMEM254, POLR1D, IARS1, FAH, TGFBRAP1, SRRM3, TRAF3, PCCA, PDE4B, POMGNT1, NTRK3, COMMD9, TMEM273,
MRPL24, NT5C3B, CYP4F3, SIRPB2, MTURN, ACSL5, KCTD15, DUSP2, DHX35, CACNA2D3, CHI3L1, MTHFD1L, F12, ALDH1B1, ABCF2, FARP1, TMED3, PODXL2, HMGA1, EIF4EBP1, NHS, TSKU, PCOLCE2, TWNK, ACTL8,
TRUB2, MRPS5, APEX1, TMEM229B, RFT1, PSAT1, SRGN, ZNF593, MDN1, IRAK1, DPH2, FPR2, FGR, SERPINB2, SEC14L3, PHGDH, SMYD5, PPIL1, FKBP4, ALG3
